# IRAK2 knockdown 96h HA1E

Organism: Homo sapiens
Source: Enrichr library L1000 Kinase and GPCR Perturbations
Set type: genes differentially expressed after knockdown, knockout, mutation or overexpression of the named gene
Resource: https://clue.io/

Up-regulated or higher (300):
ADCYAP1R1 AVP ADAM18 ZNF528 GLRX2 RADX CCNK PCDHGA11 RASSF1 PRIM2 CCT7 GABRQ PRKAA2 CDIP1 MAGEL2 SPTLC1 DAZL NME7 HSPA5 CDH22 MPL TAS2R3 S100B BRCA1 ARHGAP35
ITGB1 CD53 HNF1A DDX3X SLC5A4 TAF7L KHDC4 KRT19P2 FEM1B NLE1 TNFRSF13B MXD1 ZNF287 SUV39H2 GPX5 SEC22A LMTK2 RP2 QTRT1 OR7A17 WDR43 CYLC1 CACNG1 IER5 RPE65
COG2 PIK3R3 GINS2 SOCS1 BEGAIN SOX30 WDR25 SPAG11B TAS2R8 EED MAPKAPK5-AS1 NMRK2 SPTBN5 MRM3 OPA1 PAICS HSP90AA1 ODR4 DNAJC15 GTPBP2 ZNF221 SNIP1 CFAP410 PCDHA5 R3HCC1L
LDAF1 ZNF222 OSER1 ZNF140 CYLC2 GDPD2 RNPS1 LY6G6E SHH EEA1 AIRE LPL TMEM144 CARMIL1 LPAR4 H2BC11 NRBF2 CASC3 MBD4 TMF1 CALCR HLA-A ASNSD1 EPCIP PDCD2
ARPC5 PLOD3 EIF2S1 POLR3E DNAJA4 TRBC2 TOX3 AFG2B DKC1 RALYL CHRNB3 OR3A1 CCT6A FAM53C CDK5RAP1 MSH4 ZBTB32 MFN2 DKFZP547G183 TXNRD3 SPACA1 RPL23A KEAP1 KIAA1654 NUCLEOLIN
TTLL5 KLF17P1 INSL6 ALAS1 FEM1C EDC3 CCDC28B PUS1 HS3ST3B1 SLC44A1 GOLGA5 L3MBTL1 AOC4P GAS1 ZXDC HCFC1 RPL39 CATSPERB PHACTR1 SIL1 LOC100131298 SPTLC2 MTAP ATP8B3 PLAAT1
INPP5B SDK2 KLF10 RAB3GAP1 SORBS2 SETD3 NPR1 TUBA8 VAMP4 CLN6 RPL5 ARL5A THRB LOC100130331 MCFD2 XYLB ZNF8 CHRNA6 CENPE SAA3P YY2 RAB14 TPRA1 FAM204A FAS
FYN POP1 DIAPH3 GART SPAM1 SSX5 RNF17 SNAI2 VIPAS39 CARTPT SLC6A11 KPNA1 SOCS7 FAM184A PHEX CENPA RRP12 CHRNA1 ARL4C NR4A3 NCLN DIMT1 PSMB2 DNASE2B RPS2P45
PCDHA10 PEX16 PAX4 ALX4 TRIM24 MC5R HESX1 PRAMEF12 EDA CSTA SEC61A1 MDH1 STK4 CUZD1 PSME2 TTPAL SMCHD1 STEAP1B MINAR1 CUX2 NPHP4 LDHAL6B ANO1 DDX50 HCG4
TBX19 ZNF208 USP46 GJA9 POLG FOXE3 CTAGE11P IRS4 CBX4 EIF2B5 NFKBIB ESRRB FAM106A DBR1 ZNF45 TFG GNB1L FDXR POFUT2 TNPO2 DESI1 ZNF839 NF1 ARHGAP26 CRISP1
ZNF200 TAPT1 OBI1 CWC25 PCNA DYRK3 SNX17 POMC NOX5 ADAM7 FOLR2 KIAA0586 IGFBP3 CPA1 DTNA PIWIL2 ZXDB CRYGB FLJ20712 DIO3 DYRK1A MFAP1 DEFB126 EPB41L4A RIOK2
RBM26 GABPA ETV6 MCF2 GPR63 IREB2 GADD45GIP1 EPYC LAS1L ZCCHC4 KLHL26 ZMAT5 RPS23 ARSD GMEB2 KPNA5 PIK3R4 DHX16 OR7E24 RIOK3 MYH15 C19orf73 LINS1 TMX1 YIPF5

Down-regulated or lower (300):
AAK1, ACADVL, ACP5, ADAM19, ADAM20, ADARB1, ADORA1, AKAP7, AKR1C4, ALG12, ALLC, ALPK3, AQP6, ARMC7, ARSB, ASIC4, ASMT, ATAD3A, ATF6B, ATMIN, ATP9A, ATRX, BCAS4, BCL9, BFSP1,
BLTP2, BMP6, BMP8B, BTD, C14orf132, C14orf93, C1QL1, C5AR2, C6orf47, CA10, CALR, CAPN10, CASS4, CBX5, CD40, CD58, CD8B, CDKL2, CHD4, CHRD, CIZ1, CLCN1, CLSTN3, CNGA1, CNNM3,
CNPPD1, COG4, CPN1, CPNE6, CPNE7, CRH, CROCC, CRTAC1, CRYBA1, CSK, CTF1, CUBN, CUL7, CYP2J2, CYP3A43, CYP4A22, CYP4F12, DDAH1, DDX28, DENND6B, DGCR11, DGCR5, DGKI, DHRS12, DLEU1,
DLG4, DNAJB12, DNAJC16, DNM1, DNPH1, DOCK4, DOHH, DOLPP1, DYRK1B, EEF1AKMT2, EHHADH, EPB41L1, EPB41L2, ERC2-IT1, ETAA1, EVPL, EXOSC4, FAM186A, FAM66D, FAM89B, FBP1, FBXO42, FCN2, FLJ21369, FOXH1,
FOXP3, FSCN1, GABRG3, GCAT, GLIPR1, GLP1R, GNAI2, GOLPH3L, GPBP1L1, GRIN2B, GSTT1, H2AC4, HAB1, HCN2, HDAC9, HIF3A, HNF1B, HOXB3, HSD17B8, HTR6, IGFBP7, IL21, INTS3, IQSEC2, ITGAE,
ITGB5, ITIH5, ITSN2, KCNA6, KCNQ1DN, KCTD7, KHNYN, KIFC1, KIR2DL3, KIR3DL3, KIT, KLHL25, LARS2, LAX1, LENEP, LGALS13, LILRP2, LIM2, LINC00652, LMCD1, LOC100131825, LOC100294145, LOC100507164, LOC100507630, LOC57399,
LOC729164, LOC79999, LRRC61, LTBP2, MAPK13, MARCHF1, MAS1, MASP1, MC1R, MCF2L-AS1, MCM3, MEP1B, MLL4, MMP24, MMP25, MORC1, MTFR1, MTSS2, MUC1, MUSK, MYO1D, NAT8, NEK1, NKTR, NPPA,
NRF1, NUDT13, NUP160, OR12D2, OR51E2, ORAI2, OTOF, P2RX3, P2RY10, PACSIN3, PATZ1, PBLD, PCBP3, PCDHGA9, PCNX2, PEA15, PEF1, PEG10, PER1, PHAF1, PHF20L1, PHF8, PHLDB1, PIK3C3, PIKFYVE,
PPARD, PPIC, PPIL6, PPP4R3B, PRKRA, PRKRIP1, PRODH2, PRR16, PRSS53, PTGDR, PTPRA, PVRIG, QTMAN, RAB2A, RAB3A, RABEP2, RAPGEF5, RGS14, RHOBTB1, RNF111, RNFT2, RNPEPL1, RRN3P1, RUFY3, RXRB,
SBF1, SCAF11, SCGB2A1, SCN1B, SCN2B, SEMA3A, SEMA4G, SERINC1, SH2B2, SHBG, SIRT5, SLC13A4, SLC17A2, SLC18A1, SLC25A10, SLC34A1, SLC43A1, SLC7A10, SMAD6, SNCG, SORCS3, SOX5, SPDEF, SPOCK1, SRSF7,
SSB, ST8SIA2, STMN2, STX4, SUCLA2, SUCLG2, SUMO1, SYN3, SYNGR3, SYT1, TAPBP, TBC1D30, TBX1, TBX6, TBXAS1, TCF3, TCP10L3, TEX13B, TGM2, THRA, TMC7, TMED7, TMEM127, TMEM80, TNP2,
TPSD1, TRIM46, TSC2, TSC22D4, TSPY1, TSSC4, TTC21B, UBAP2L, UNC93B1, USP19, WIPI2, YPEL1, ZC4H2, ZIC3, ZIC4, ZKSCAN3, ZMIZ1, ZNF142, ZNF212, ZNF335, ZNF362, ZNF516, ZNF76, ZSCAN32, ZSCAN5A
